GSE182680,GSE182683 10 V 12 DEXAMETHASONE HUMAN
Homo sapiens, Enrichr library RummaGEO DrugPerturbations 2025

Study: GSE182680, GSE182683
Set type: genes differentially expressed after treatment with a drug or compound
Resource: https://rummageo.com/

Up-regulated or higher (1196):
A2M ABAT ABCA7 ABCC1 ABCC10 ABCC5 ABCD1 ABLIM1 ABRAXAS1 ACAA1 ACIN1 ACOX1 ACSL1 ACSL6 ACSM6 ACSS1 ACTG2 ACTR3 ADAM17 ADAM20 ADAM22 ADAMTS6 ADARB2 ADD1 ADGRE5
ADGRG1 ADGRG5 AFAP1L2 AHNAK AIFM2 AK1 AK9 AKAP13 AKAP6 AKAP8L AKNA AKT2 ALDH8A1 ALG1L2 AMMECR1 AMPD2 AMPD3 AMPH AMY2B ANAPC2 ANGEL1 ANKFN1 ANKRD27 ANKRD44 ANKZF1
ANO8 ANTKMT ANXA11 AP1G2 AP2A2 AP2M1 AP4S1 AP5B1 AP5S1 APBA2 APBB3 APLN APOBEC3G APOL2 APOL3 APOL4 APOO AQP3 AREL1 ARFGAP1 ARHGAP25 ARHGEF18 ARHGEF3 ARHGEF37 ARID3B
ARID4B ARID5B ARL17A ARL6IP1 ARMH3 ARPC4-TTLL3 ARPIN-AP3S2 ARRDC3 ASCC1 ASIC1 ASMTL ASPG ASPM ATF6B ATF7 ATG14 ATG2A ATOSA ATOSB ATP13A4 ATP6V0A1 ATP6V0D1 ATP7A ATP8A1 ATP8B1
ATP8B2 ATP8B3 ATXN1 ATXN7 ATXN7L1 AUH AVIL BAALC BAZ2A BAZ2B BBS12 BBS2 BCAS3 BCL11B BCL2 BCL2L11 BCL9 BCL9L BFSP2 BIN1 BIRC3 BIRC6 BIVM BMF BMP8A
BOLL BRD10 BRD8 BTG1 BTG2 BTN3A1 BTN3A2 BTN3A3 BUB1B C10orf105 C17orf114 C20orf204 C2CD2 C3orf18 C3orf52 C3orf85 C4BPB CA6 CACUL1 CADPS2 CALB1 CALCOCO1 CAMK4 CAMTA2 CAPN1
CAPRIN2 CAPZB CARS2 CASK CASP10 CASP4 CASP8 CASP9 CASTOR1 CBFB CCDC102A CCDC146 CCDC191 CCDC33 CCDC42 CCDC69 CCDC78 CCDC8 CCDC83 CCDC85C CCDC88B CCDC88C CCDC92 CCL21 CCM2
CCNB1 CCNB2 CCNC CCNDBP1 CCNF CCNG2 CCNH CCS CD2 CD247 CD248 CD47 CD52 CD53 CD55 CD59 CD7 CD79A CD84 CD8B CDC20 CDC25B CDC42EP3 CDCA2 CDCA3
CDH23 CDH4 CDK5RAP3 CDK9 CELF3 CENPA CENPE CENPF CENPT CEP70 CERS4 CES3 CES4A CFAP263 CFAP54 CFAP65 CFAP70 CFAP97D2 CFH CFLAR CFTR CGN CHFR CHST12 CHST4
CIAPIN1 CIRBP CLCN6 CLEC16A CLHC1 CLIC5 CLK4 CLN5 CLSTN1 CLSTN3 CLYBL CMTR1 CNOT12 COG4 COL18A1 COQ8B COQ9 CORO1C CP CPEB4 CPLX1 CPOX CR2 CREB3L3 CREB3L4
CREBRF CRHBP CRIPT CROCC CROCC2 CRTAC1 CRY2 CTC1 CTDP1 CTHRC1 CTSD CTSF CTSK CTSO CTSW CUBN CXCR4 CYB561D1 CYGB CYP2D7 CYP2U1 CYSLTR2 CYTH4 CYTIP D2HGDH
DAB2IP DBNL DCAF5 DCAF6 DCAF8 DCTN1 DDHD1 DDIT4 DDX17 DDX5 DDX6 DDX60L DECR1 DELE1 DENND5A DGAT1 DGCR2 DGKA DHX57 DHX58 DIP2C DLGAP4 DLGAP5 DNAH1 DNAJB2
DNAJC16 DNAJC18 DNAJC30 DNASE1 DNHD1 DOK7 DPEP1 DPEP2 DPYD DPYS DSCAM DSG1 DYNC1H1 DYNC2I1 DYNC2LI1 DYRK1A DZIP3 E2F5 EEF2 EFCAB8 EFHC1 EGLN3 EHD3 EIF2AK4 EIF3G
ELL EMC2 EMILIN2 ENPEP ENTHD1 EPC1 EPHB1 EPHX2 ERAP2 ERC1 ERC2 ERCC5 ERCC6 ERICH1 ERMARD ERV3-1 ESYT3 ETFA ETS1 EVI2B EXD2 EXOC3 EXOC4 EXOC7 EZH1
FAM120AOS FAM171A1 FAM228A FAM8A1 FASTKD4 FBF1 FBLN2 FBXL12 FBXL2 FBXL8 FBXO32 FECH FEZ2 FGD2 FGR FHIT FIG4 FKBP5 FKBP8 FLACC1 FLNB FLOT2 FNBP4 FREM3 FRK
FRS2 FUCA2 FYB1 FYCO1 FYRD1 FYTTD1 FZR1 GAA GABARAP GABARAPL1 GABBR1 GABRR2 GAK GALNS GALNT2 GASK1A GATB GBA2 GBP1 GCC2 GCNA GCNT2 GCSAM GDAP1 GFUS
GIGYF2 GIMAP2 GIMAP4 GIMAP6 GIMAP8 GLG1 GLIPR1 GLIS1 GLMP GLRX GLUL GLYCTK GMIP GMPR2 GNA11 GNPTAB GOLGA8B GOLGB1 GON4L GPCPD1 GPR155 GPR157 GPR34 GPR45 GREB1
GREB1L GSDMB GSDMD GSTK1 GSTZ1 GTF2F1 GTF2IRD2B H6PD HADHA HAGHL HBP1 HCLS1 HDAC11 HDAC5 HDAC6 HDAC7 HEATR5B HECTD3 HECTD4 HELZ2 HEMK1 HEXA HEXD HEXIM2 HIF3A
HIP1R HIVEP3 HKDC1 HLA-F HLF HMG20A HMGN3 HMMR HOGA1 HRH2 HSD17B4 HSF4 HTRA4 HYLS1 IFI35 IFI6 IFIH1 IFIT1 IFIT3 IFITM3 IFT172 IFT38 IFT57 IFT74 IFT80
IGBP1 IGF2R IGLL1 IKBKE IKZF1 IKZF3 IL10RB IL18R1 IL7R INO80B INPP4A INPP4B INTS1 IP6K2 IQSEC1 IRF9 ISG20 ITGAL ITGB7 IVD JARID2 JAZF1 JCHAIN JMY JPH1
KANK1 KANSL1L KAT2B KAT5 KAT6B KATNAL1 KATNIP KCNA2 KCNC3 KCNJ6 KCNN4 KCTD1 KCTD21 KDM3B KDM4B KDM4C KDM5D KDM7A KIAA0319L KIAA0513 KIDINS220 KIF14 KIF20A KIF20B KIF9
KLF13 KLF2 KLF9 KLHDC10 KLHDC2 KLHL24 KLHL33 KLHL6 KLRF2 KMT2E KMT5B KNSTRN KRABD2 LAMA2 LAMP1 LCN15 LCT LDLRAD4 LDLRAP1 LEPROT LGALS3BP LIAT1 LIG4 LIMA1 LIMK2
LIMS2 LITAFD LMBR1L LMF1 LMO2 LPAR2 LPAR6 LRCH3 LRRC27 LRRC46 LRRC51 LRSAM1 LTBP3 LUC7L LVRN LYPD5 LZTR1 MAFK MAGEF1 MAGI2 MAN1A1 MAN2C1 MANBA MAP10 MAP2K6
MAP3K19 MAP3K5 MAP4 MAPK8 MAPKAPK3 MARCHF2 MARCHF8 MARK3 MASP2 MAST4 MATCAP1 MAX MBD5 MC1R MDFIC MDM4 MEAK7 MED17 MED29 MEF2D MEGF11 METAP1 METTL25 MFSD12 MICALL2
MIGA1 MIOS MKNK1 MKRN1 MKRN3 MLLT3 MLXIP MLYCD MMAA MMS19 MOB3C MOCS1 MOGAT1 MRGPRF MRNIP MSI2 MSL3 MTA3 MTERF2 MTHFSD MTIF3 MTMR10 MTMR3 MUC4 MVP
MX2 MXD4 MYO10 MYO18A MYO1B MYO1E MYO5A MYO5C MYO9A MYSM1 MZB1 N4BP2L2 N4BP3 NABP1 NADSYN1 NBEA NBEAL1 NBEAL2 NCF2 NCK2 NCKAP1L NCKAP5L NDUFA10 NEDD9 NEGR1
NEK2 NEK8 NEURL4 NFIA NFIL3 NFKB1 NIPSNAP1 NIT2 NKG7 NME7 NMNAT3 NOL3 NOP53 NOTCH2 NOTCH2NLC NOTCH3 NOXRED1 NPAS2 NPEPPS NPIPB2 NPIPB5 NR1D2 NR3C1 NREP NRG1
NUB1 NUDT18 NUGGC NUMB NXPE3 OAS1 OAS2 OAZ2 ODF2L OFD1 OR14J1 OR1A1 OR5B21 ORMDL3 OS9 OSBP2 OSBPL10 OSBPL5 OSBPL7 OSMR OTUB1 OXNAD1 P2RX1 P2RX5 PACSIN1
PADI2 PAN3 PARP12 PARP15 PARP3 PARVG PATL2 PAXIP1 PBX1 PBX2 PBXIP1 PCBD2 PCDH18 PCDHA4 PCDHA6 PCED1A PCMTD1 PCMTD2 PCNX1 PCSK4 PCTP PDCD1 PDE1B PDE6B PDXK
PDZK1 PFKFB2 PGGHG PHC1 PHF11 PHYKPL PI16 PICK1 PIF1 PIGL PIK3C3 PIK3IP1 PIK3R1 PIK3R5 PIMREG PIP4K2C PITPNA PITRM1 PLA2G12A PLA2G6 PLCB2 PLCD3 PLCG1 PLCH2 PLCXD2
PLEC PLEKHB1 PLGLB1 PLK1 PLN PLPP3 PLPP6 PLXDC1 PLXNA4 PML PNISR PNKD PNRC1 POFUT2 POLG2 POLR2J3 POLR3GL POMT1 PORCN POU5F2 PPHLN1 PPP1R2 PPP1R21 PPP2R3A PPP2R5B
PPP2R5C PRAP1 PRCP PRDX5 PRKAR1A PRKCA PRKCD PRKCH PRMT9 PRORP PRR11 PRR13 PRR5 PRUNE2 PSD4 PSMD5 PSME1 PTCRA PTGER1 PTGER2 PTGR3 PTK2B PTP4A3 PTPN3 PTPN6
PTPRC PTPRU PYGB QARS1 QPRT RAB37 RABL2A RAD52 RANBP2 RAP1B RARG RARS2 RASA3 RASAL1 RASGRP1 RASSF4 RBL2 RBM19 RBM23 RBM5 RBM8A RBMS2 RBPMS RC3H1 RCAN1
RCAN3 RCBTB2 RCSD1 RDH10 REEP6 RELCH RETREG1 RETREG2 RFTN1 RFTN2 RGL2 RGPD1 RGPD2 RGPD3 RGPD5 RGPD6 RGS3 RGS9BP RHBG RHD RHOBTB3 RHPN1 RICTOR RIGI RIMBP2
RIPOR2 RMDN1 RMND5B RMP64 RNASET2 RNF111 RNF139 RNF141 RNF213 RNF40 RNFT2 RNPC3 RORA RPAP2 RPL13A RPL3 RPL7 RRAGB RRP1B RSBN1 RSRP1 RTKN2 RTP5 RUNX2 RYR2
S100Z SAMD3 SAMD9 SAMD9L SAMTOR SASH3 SATB1 SCART1 SCGB3A1 SCML4 SCN2A SCN3A SCN9A SCRN2 SDCCAG8 SEC14L1 SEC31B SEC61A2 SELPLG SEMA6C SENP7 SEPSECS SERINC2 SERPINF1 SETDB1
SFSWAP SFTPA2 SGCE SGO2 SGSH SH3BGRL SH3BP5 SH3TC1 SHLD1 SIDT1 SIDT2 SIN3B SKP1 SLC11A2 SLC16A5 SLC16A8 SLC18A2 SLC1A1 SLC22A25 SLC24A1 SLC25A44 SLC25A45 SLC26A11 SLC27A1 SLC2A11
SLC35E2B SLC35F5 SLC37A1 SLC38A6 SLC43A2 SLC50A1 SLC6A20 SLC8A1 SLC8B1 SLC9A8 SLC9A9 SLFN12L SLFN13 SLFN5 SLPI SMAD3 SMAP2 SMG1 SMIM11 SMIM14 SMIM24 SMIM38 SMTN SNPH SNTG2
SNX14 SNX19 SNX33 SOAT2 SOCS1 SOCS2 SON SORBS2 SP100 SPACA9 SPATA20 SPATA32 SPDYE16 SPG11 SPG7 SPHK2 SPOCD1 SPON2 SPTA1 SRRM5 SRSF5 SSBP2 SSH2 SSPN ST3GAL5
ST3GAL6 ST6GAL1 ST6GALNAC6 STAG3 STAT2 STAT4 STAT6 STIM1 STING1 STK25 STK36 STN1 STRA6 STX16 STXBP4 SUCLG2 SUGP2 SUPT3H SUPT5H SUPT7L SWT1 SYNE1 SYNPO2 SYNPO2L SYT1
SYTL3 TAF8 TAGAP TAMALIN TAPBPL TARS3 TBC1D17 TBC1D26 TBC1D32 TBCD TBK1 TBL1X TCEA2 TCF25 TCF7 TCN2 TCP11L2 TCTN1 TDRD9 TECPR2 TEF TENM1 TEPSIN TET1 TET2
TG TGFB3 THBS3 THEMIS TINF2 TIPE1 TIRAP TLE3 TLN1 TLR5 TM7SF2 TMEM108 TMEM131L TMEM138 TMEM179B TMEM184A TMEM234 TMEM259 TMEM269 TMEM40 TMEM42 TMEM50B TMEM63A TMEM63B TMEM67
TMEM71 TMEM8B TMT1A TNFSF13B TNFSF4 TNFSF8 TNRC6B TNRC6C TOM1 TOM1L2 TP53I3 TP53INP1 TP53INP2 TPGS1 TPX2 TRA2A TRAF3IP3 TRANK1 TRAPPC2L TRAPPC8 TRIM38 TRIM39 TRIM41 TRIM49D2 TRIM66
TRIM71 TRIM8 TRIP12 TROAP TRPC5 TRPM2 TRPV2 TSC22D3 TSC22D4 TSPOAP1 TTLL1 TTLL3 TTPAL TUBA4A TUBGCP6 TXK TYW1B UBA7 UBASH3B UBE3B UBR2 UCP2 UEVLD UGP2 ULK1
UMODL1 UNC13D USP24 USP45 UTRN UVSSA VCPIP1 VEGFC VIPR2 VMAC VNN2 VPS26B VPS33A VPS39 VPS72 VSIR VWC2L WASHC2C WBP1 WBP1L WDPCP WDR13 WDR19 WDR26 WDR5B
WDR64 WDR73 WDR81 WDR91 WIPF1 WNT8B WSB1 XIRP2 XPNPEP2 YBX2 YOD1 YPEL2 YPEL3 YTHDC1 ZACN ZBED11 ZBTB37 ZBTB4 ZBTB48 ZDHHC17 ZDHHC24 ZFHX2 ZFP30 ZFP36L2 ZFPM1
ZFTA ZFYVE26 ZKSCAN1 ZKSCAN2 ZKSCAN3 ZMYND15 ZNF101 ZNF117 ZNF160 ZNF175 ZNF207 ZNF211 ZNF233 ZNF276 ZNF280D ZNF304 ZNF394 ZNF425 ZNF44 ZNF441 ZNF467 ZNF490 ZNF496 ZNF518B ZNF558
ZNF571 ZNF589 ZNF596 ZNF609 ZNF652 ZNF69 ZNF692 ZNF747 ZNF763 ZNF776 ZNF778 ZNF783 ZNF827 ZNF831 ZNF846 ZNFX1 ZSCAN18 ZSCAN21 ZSCAN26 ZSWIM8 ZYG11B

Down-regulated or lower (1355):
AAMP, AARS1, ABCB10, ABHD3, ACACB, ACOD1, ACRV1, ACTN1, ACTN4, ACYP1, ADAM19, ADAM9, ADARB1, ADCY8, ADGRA2, ADGRA3, ADM2, ADRM1, ADSS2, AEN, AFF2, AFG2A, AGAP1, AGBL5, AGO2,
AGPAT5, AGPS, AHCY, AHSA1, AIMP2, AIRIM, AK2, AKAP1, AKT1, ALAS1, ALCAM, ALDH18A1, ALG10B, ALKBH8, ALYREF, AMFR, ANAPC1, ANKLE1, ANKRD11, ANKRD33B, ANO6, ANP32B, ANTXR1, ANXA3, APLP2,
APOBEC3C, APOL6, ARC, ARCN1, ARHGAP21, ARHGAP31, ARHGAP32, ARHGDIA, ARHGDIB, ARHGEF2, ARL6IP6, ARMC1, ARMC6, ARPP21, ARRB1, ARSG, ASAP2, ASCC3, ASS1, ATAD2, ATAD3A, ATAD5, ATF3, ATF4, ATF5,
ATIC, ATL3, ATP13A3, ATP1A3, ATP1A4, ATP2A2, ATP2B1, ATP2B4, ATP5F1B, ATP6V0A2, ATP6V0A4, ATXN2, ATXN2L, AZIN1, BACH2, BAG5, BAG6, BATF3, BAX, BAZ1B, BBC3, BCAT1, BCCIP, BCHE, BCL11A,
BLM, BLTP2, BLTP3A, BLTP3B, BMAL2, BPNT2, BRCA1, BRCA2, BRI3BP, BRIP1, BTF3L4, BUD31, C12orf57, C1QBP, C4orf46, C9orf78, CAB39, CABLES2, CALCOCO2, CALHM2, CALM1, CALR, CALU, CANX, CARMIL2,
CARS1, CASP2, CASP8AP2, CBX1, CBX2, CBX3, CBX4, CBX5, CCDC15, CCDC47, CCDC93, CCM2, CCND3, CCNE2, CCNG1, CCP110, CCT5, CCT6A, CCT7, CCT8, CD1E, CD300A, CD38, CD63, CDC123,
CDC23, CDC25A, CDC45, CDC50A, CDC6, CDC7, CDCA4, CDCA5, CDCA7, CDCA7L, CDK2, CDK2AP2, CDK4, CDK5RAP2, CDKN2D, CDON, CDPF1, CDT1, CEBPB, CEBPG, CEBPZ, CELSR2, CELSR3, CEMIP2, CENPH,
CENPK, CENPM, CENPP, CENPX, CEP152, CEP192, CEP63, CEP72, CEP78, CERS2, CFAP20, CFAP97, CHAC1, CHAF1A, CHAF1B, CHAMP1, CHCHD2, CHD4, CHEK1, CHI3L2, CHST11, CIAO2B, CIMIP2A, CITED2, CKLF-CMTM1,
CKS1B, CLCN3, CLCN5, CLEC2D, CLIC4, CLN6, CLPTM1L, CLSPN, CLTB, CLUH, CMPK2, CNBP, CNN3, CNOT1, CNOT6, CNOT9, CNTLN, COG8, COL5A1, COMMD2, COPS3, CORO1A, COX17, COX6A1, COX7A2,
COX7A2L, COX8A, COXFA4L2, CPSF6, CPVL, CRACD, CRCP, CREBL2, CRKL, CRTAP, CSNK2B, CSTF2, CTBS, CTDSPL, CTDSPL2, CTNNAL1, CTPS1, CTSG, CUL4A, CUTA, CYP4F2, DAND5, DAZAP1, DBNDD2, DCLRE1B,
DCTD, DCTPP1, DDAH2, DDB2, DDIT3, DDOST, DDX11, DDX23, DDX39A, DDX46, DDX56, DEK, DENND2D, DGKH, DHCR24, DHFR, DHRSX, DHX15, DIABLO, DIAPH1, DIAPH3, DIPK2A, DNA2, DNAH11, DNAJA2,
DNAJA3, DNAJB9, DNAJC5, DNAJC9, DNMT1, DNPEP, DOCK5, DPF3, DPY19L2, DPYSL2, DRAXIN, DSCC1, DSN1, DTL, DUSP6, DUT, DYNC2I2, DZIP1, E2F1, E2F2, E2F6, E2F7, ECE1, EDEM1, EDEM3,
EEF1E1, EEF2K, EFL1, EGR1, EIF1, EIF1AX, EIF2AK3, EIF2B1, EIF2B3, EIF2S1, EIF2S2, EIF3A, EIF3B, EIF3C, EIF3D, EIF3I, EIF4EBP1, EIF4G1, EIF4H, ELAVL1, ELMO1, ELP3, ENC1, ENO1, ENO2,
EPAS1, EPB41L2, EPB41L5, EPHB6, EPRS1, ERBB3, ERI2, ERN1, ERO1A, ERP29, ERVK3-1, ESYT1, ETF1, ETNK1, ETS2, ETV5, ETV6, EXO1, EXOSC8, EXOSC9, EYA2, EZH2, EZR, F8A2, F8A3,
FAF1, FAM107B, FAM111B, FAM120C, FAM168B, FANCA, FANCD2, FANCG, FANCI, FANCM, FARSB, FBL, FBXO45, FCHSD2, FDFT1, FDPS, FDXR, FEN1, FGD6, FGFRL1, FIGNL1, FKBP1A, FKBP4, FLNA, FLOT1,
FLT1, FMNL3, FN3KRP, FNIP2, FOS, FOSB, FOSL2, FOXK2, FOXN2, FOXP4, FOXRED2, FRMD4B, FRMD5, FTH1, FTL, FXR2, FXYD2, FYN, FZD1, G3BP1, GAB2, GADD45A, GADD45B, GALNT6, GANAB,
GAPDH, GARS1, GART, GAS1, GAS7, GATA3, GATAD2A, GBP5, GCH1, GCN1, GEMIN4, GFI1, GFOD1, GFPT1, GGCT, GHITM, GINS1, GINS2, GJD3, GLIPR2, GLO1, GLOD4, GLRX3, GMCL1, GMNN,
GMPS, GNA15, GNAO1, GNB1, GNB5, GNG2, GNL1, GNL3, GOLGA7B, GORASP2, GOT2, GPN3, GPR160, GPR61, GPT2, GPX1, GPX4, GRB10, GRB2, GRID1, GRK3, GRK6, GRPEL2, GSTP1, GTF2B,
GTPBP4, GUCY1A2, GUCY1B1, GUSB, H1-0, H2AZ1, H4C15, HACD3, HACE1, HAPLN3, HAT1, HAUS5, HAUS6, HAX1, HCFC1, HDAC2, HDGFL3, HEATR1, HEG1, HELLS, HERC5, HERPUD1, HES4, HEXB, HID1,
HINT1, HIPK2, HLA-E, HMBS, HNRNPA2B1, HNRNPAB, HNRNPC, HNRNPF, HNRNPU, HOMER1, HROB, HS6ST1, HSP90AA1, HSP90AB1, HSPA13, HSPA14, HSPA1B, HSPA9, HSPD1, HSPE1, HSPH1, HYOU1, IARS1, ICAM2, ICMT,
ID3, IDH2, IDH3A, IER2, IER3, IER3IP1, IER5, IER5L, IFFO2, IFRD2, IFT25, IGFBP2, IGSF3, IGSF9, IGSF9B, IKZF2, IL27RA, IL31RA, IL4R, ILDR2, ILF2, ILF3, IMMP2L, IMMT, IMP4,
INA, INAFM1, INIP, INKA2, INPP5D, INSIG1, INSR, IPO5, IPO7, IPO9, IQCB1, IQGAP2, IRAK1, IRF2BP2, IRS2, ISOC1, ITGA1, ITGAV, ITGB2, ITPR3, ITPRID2, ITPRIP, ITPRIPL1, IVNS1ABP, JADE2,
JADE3, JAKMIP1, JCAD, JDP2, JPT2, JUN, KANK2, KANSL3, KARS1, KBTBD2, KCMF1, KCNC4, KCNG3, KCNK5, KCTD5, KDELR2, KHDRBS1, KHSRP, KIAA1958, KIF21B, KIF2A, KLF10, KLF5, KLHDC4, KLHL23,
KLK14, KMT2A, KNOP1, KNTC1, KPNA3, KPNB1, KRTAP12-4, LARP1, LARS1, LCK, LDHB, LIF, LIMD2, LIN9, LMAN1, LMNB1, LMNB2, LNPK, LOC102724023, LOC102724560, LOC112694756, LONP1, LONRF1, LONRF2, LRATD2,
LRIF1, LRIG1, LRP11, LRP5, LRP8, LRPPRC, LRRC20, LRRC45, LRRC58, LRRC59, LRRC75A, LSM4, LTBP1, LYAR, M6PR, MAD2L1, MAFA, MAFB, MAFG, MAK16, MANEAL, MANF, MAP3K20, MAP4K4, MAPDA,
MAPK7, MAPRE1, MARCKSL1, MARS1, MASTL, MAT2A, MAZ, MBNL3, MBOAT1, MCM10, MCM3, MCM4, MCM5, MCM6, MCM7, MCM8, MCMBP, MCRIP1, MCU, MCUR1, MDFI, MDM2, MDN1, MEA1, MED10,
MED22, MEPCE, METAP2, METTL16, METTL21A, METTL4, MEX3A, MFAP4, MFGE8, MFHAS1, MFSD2A, MID1IP1, MIS18A, MIURF, MLEC, MLH1, MLLT11, MMP1, MMS22L, MOGAT3, MOV10, MPC1, MRC2, MRE11, MRPL12,
MRPL17, MRPL37, MRPL49, MRPS34, MSH2, MSH6, MT1X, MTA2, MTDH, MTFP1, MTHFD1, MTHFD1L, MTHFD2, MTRR, MUSK, MYB, MYBL2, MYC, MYDGF, MYO18B, MYO19, NAA25, NAB1, NAB2, NAE1,
NAF1, NANOS1, NANP, NAP1L4, NARS1, NASP, NBPF1, NBPF10, NBPF11, NBPF14, NBPF3, NCAPD3, NCAPG, NCAPG2, NCAPH2, NCBP2, NCR3LG1, NDFIP2, NDUFA13, NDUFAF6, NDUFS6, NECAB3, NEK7, NEMP1, NETO2,
NFATC3, NFE2L1, NFILZ, NFKB2, NGDN, NGRN, NHERF1, NIBAN1, NIFK, NIN, NLE1, NLGN4Y, NME1, NOLC1, NOM1, NOP56, NOP58, NPPC, NPRL2, NR2C2, NRROS, NSD2, NSFL1C, NT5DC2, NTAN1,
NUCB2, NUCKS1, NUDC, NUDCD1, NUDT1, NUDT21, NUDT5, NUFIP2, NUP153, NUP155, NUP188, NUP205, NUP210, NUP54, NUP58, NUP85, NUP93, NUP98, NXPH4, NXT1, OAS3, OAZ1, OBI1, OBSCN, ONECUT2,
ORC3, OXSR1, P2RY8, P4HB, P4HTM, PA2G4, PABPC4, PAFAH1B3, PAG1, PAICS, PALD1, PALM2AKAP2, PANK1, PAQR4, PATL1, PBRM1, PCBP1, PCDHB11, PCID2, PCK2, PCNA, PCNT, PDCD11, PDIA4, PDIA6,
PDS5A, PDXP, PELP1, PERM1, PEX5L, PFAS, PFKFB3, PFN1, PHACTR3, PHB1, PHF10, PHGDH, PHIP, PHLDA3, PHPT1, PIDD1, PIGU, PIGX, PKD1, PKM, PKN2, PLCXD1, PLEKHB2, PLK3, PLPP5,
PLRG1, PLSCR1, PLXNB2, PM20D2, PMAIP1, PNMA2, PNN, POC1A, POGK, POGLUT3, POLA1, POLA2, POLD1, POLD2, POLD3, POLE, POLE3, POLE4, POLH, POLR1B, POLR1F, POLR2H, POLR2K, POLR3D, POP7,
PPA1, PPAN-P2RY11, PPFIBP1, PPIF, PPM1D, PPM1G, PPP1CA, PPP1CB, PPP1R15A, PPP1R15B, PPP1R16B, PPP2R5A, PPRC1, PPTC7, PPY, PRDX1, PRELID1, PRELID3B, PRIM1, PRKAB1, PRKCSH, PRKD3, PRKDC, PRKX, PRMT1,
PRNP, PROSER1, PRPF19, PRPF38B, PRPF4, PRPF8, PRRT4, PRTFDC1, PRXL2A, PSAT1, PSMB6, PSMD2, PSPH, PTBP1, PTBP3, PTER, PTGES3, PTGIS, PTMA, PTP4A1, PTPN11, PTPN7, PTPN9, PTPRE, PTRH2,
PUF60, PUM3, PWP2, PXK, PYCR1, PYHIN1, QKI, RAB15, RAB23, RAB26, RAB31, RAB33B, RAB3GAP1, RAB3IP, RAB6A, RAD18, RAD21, RAD23A, RAD51, RAD51C, RAD54L, RALA, RANBP1, RANBP9, RASSF2,
RASSF3, RBBP4, RBBP7, RBBP8, RBCK1, RBL1, RBM10, RBM14-RBM4, RBM15, RBM17, RC3H2, RCC2, RCL1, RCN1, RECQL4, RER1, REST, RFC2, RFC3, RFC4, RFC5, RFLNB, RFWD3, RHBDD2, RHOA,
RHOV, RIOK1, RMDN3, RMI2, RMND5A, RNASEH1, RNASEH2A, RND3, RNF114, RNF152, RNF167, RNF168, RNF187, RNF19B, RNF24, RNGTT, RNPS1, RPL22, RPL39L, RPL9, RPN1, RPN2, RPS17, RPS19, RRAD,
RRM1, RRM2, RRN3, RRP12, RRP15, RSL24D1, RTCA, RTL5, RTN3, RTN4, RTTN, RUNX1, RUVBL1, S100A11, S100A9, S1PR3, SAAL1, SACK1G, SACS, SAE1, SARS1, SCCPDH, SCD, SCML1, SEC11C,
SEC23B, SEC24D, SEC61A1, SEL1L, SELENOF, SELENOI, SENP1, SEPHS1, SERBP1, SERINC5, SERP1, SERPINE1, SESN2, SET, SETD7, SF3A3, SF3B3, SFMBT2, SFXN1, SGK1, SGPP1, SGTA, SH2B3, SH3D19, SHMT2,
SHQ1, SIGLEC6, SIGMAR1, SINHCAF, SIPA1L2, SKA2, SKAP1, SKI, SKIL, SLBP, SLC16A1, SLC16A6, SLC19A1, SLC1A4, SLC1A5, SLC20A1, SLC25A15, SLC25A19, SLC2A3, SLC35B4, SLC35F2, SLC38A1, SLC38A2, SLC38A3, SLC38A5,
SLC39A1, SLC39A14, SLC39A6, SLC39A7, SLC39A8, SLC39A9, SLC3A2, SLC41A1, SLC43A1, SLC43A3, SLC5A3, SLC6A15, SLC6A9, SLC7A1, SLC7A11, SLC7A5, SLCO4A1, SLF2, SLFN11, SLIT3, SMARCA2, SMARCC1, SMC1A, SMC3, SMC6,
SMCHD1, SMG9, SMPD4, SMURF2, SMYD4, SMYD5, SNAI1, SND1, SNRNP200, SNRPA, SNRPA1, SNRPB, SNRPD2, SNRPD3, SNTB1, SNU13, SOAT1, SOAT2, SOCS4, SPCS3, SPECC1L, SPNS3, SPRED1, SPRED2, SPTBN1,
SRP68, SRPRB, SRRM1, SRRT, SRSF1, SRSF10, SRSF2, SSBP1, SSR1, SSRP1, ST3GAL4, ST7L, STAG2, STAMBPL1, STARD7, STAT5A, STAT5B, STIP1, STK17A, STK24, STK39, STMN1, STOM, STOML2, STON2,
STRIP2, STT3A, STX10, SUMO1, SUMO2, SUPT16H, SURF4, SUV39H2, SUZ12, SVIP, SYNJ2, TACC1, TAF9, TAFA2, TAL1, TANC2, TARS1, TBC1D1, TBC1D16, TBC1D20, TBC1D31, TBC1D9, TBCA, TC2N, TCEA1,
TCERG1, TCF19, TCF7L1, TCP1, TEDC2, TESC, TESK2, TESPA1, TEX2, TEX30, TFAM, TFDP1, TFRC, TGOLN2, THAP7, THEM6, THOP1, TIFA, TIMELESS, TIMM17A, TIMM44, TIPIN, TLE4, TLK1, TM6SF1,
TM7SF3, TMBIM6, TMC8, TMCO1, TMED2, TMED8, TMEM106C, TMEM109, TMEM132D, TMEM161B, TMEM170B, TMEM181, TMEM185B, TMEM209, TMEM250, TMEM26, TMEM268, TMEM44, TMPO, TMX1, TMX4, TNF, TNFAIP8, TNFRSF8, TNFSF10,
TNPO2, TNRC18, TOB1, TOE1, TOMM40, TOMM70, TONSL, TOP3A, TOPBP1, TOR1A, TOR3A, TOX4, TP53, TP53RK, TPI1, TPM3, TPM4, TRAF3, TRAF3IP2, TRAF4, TRAM1, TRARG1, TREML2, TRIAP1, TRIB3,
TRIM28, TRMT6, TRMT61A, TRPC3, TRPM7, TSEN15, TSEN54, TSPAN33, TSPYL2, TSR1, TTF2, TTI1, TTLL4, TUBE1, TUBGCP3, TUSC3, TXLNA, TXLNG, TXNDC5, TXNRD1, TYMS, UBA2, UBC, UBE2I, UBE2M,
UBE2V2, UBQLN2, UBR7, UBTF, UCHL5, UCK2, UGGT1, UHRF1, ULBP1, UMPS, UNG, UPF1, UPF2, UQCRH, UQCRHL, URB1, URB2, USP1, USP20, USP27X, USP37, USP44, USP49, UTP20, UTP25,
UTP4, UXT, VANGL1, VARS1, VASH2, VCAN, VEGFA, VLDLR, VMA21, VOPP1, VSIG10, VTA1, VTI1A, VWCE, WARS1, WASF1, WDHD1, WDR36, WDR5, WDR62, WDR74, WDR76, WDR90, WEE1, WRN,
WT1, WWC3, XBP1, XNDC1N, XPC, XPO7, XPOT, XRCC2, XRCC3, XRCC4, YARS1, YBX1, YEATS4, YIF1B, YME1L1, YWHAG, YWHAH, YWHAZ, ZBTB39, ZCCHC8, ZDHHC14, ZDHHC20, ZFHX3, ZFP36L1, ZGRF1,
ZIK1, ZMAT3, ZMYND19, ZNF100, ZNF121, ZNF215, ZNF22, ZNF232, ZNF280B, ZNF354C, ZNF367, ZNF395, ZNF43, ZNF460, ZNF473, ZNF519, ZNF704, ZNF705G, ZNF706, ZNF714, ZNF718, ZNF726, ZNF736, ZNF749, ZNF83,
ZNF841, ZNF93, ZNG1C, ZWILCH, ZWINT
